Set: LJP005 PC3 24H-GSK-1059615-0.12
Species: Homo sapiens
Database: Enrichr library LINCS L1000 Chem Pert
Set type: genes differentially expressed after treatment with a drug or compound
Resource: https://clue.io/

Up-regulated or higher (22):
ZDHHC6 FZD7 CCN2 ALDH1A1 RAB2A TSPAN4 SNCA CEP15 ASS1 TCF7L2 TXNIP CLDN3 COQ8A INPP5F CCN1 RAB11FIP2 PLEKHM1 ARHGAP29 CXCL12 CD24 CHRDL1 IRS2

Down-regulated or lower (56):
ADCY1 AQP3 C1QA CBS CCL20 CCL4 CD58 CD74 CD9 CTSZ DDIT4 DDX3Y DLK1 DSG2 EGLN3 EIF1AY EPAS1 FEZ1 FGFR3 GBP2 GRIA2 HLA-DRA IL7R JADE2 KDM5D
KRT5 KYNU LAMB3 LRRC17 LTBP1 LYPD1 MEIS2 MPZL2 NES NTRK2 PBX3 PLAT PLBD1 PMEPA1 PMP22 POSTN PPP1R3C PTHLH RAB31 RGS5 RPS4Y1 S100A2 SCGB2A1 SCRG1 SERPINA1
SESN1 SFN SLC7A11 SOX9 SSBP2 TPBG
